Organism: Mus musculus (genes given as human orthologs)
Source: Harmonizome dataset RummaGEO Gene Perturbation Signatures
Set type: gene perturbation
Association: gene-gene perturbation associations by differential expression of genes across RNA-seq samples from NCBI GEO
Measurement: gene expression by RNA-seq

Increased expression (956):
GLI2, ZCWPW1, PRICKLE1, SRPRB, HIPK2, GULP1, NFRKB, ARL5B, ZMIZ1, RRAGD, SSX2IP, B3GNT9, EPHB4, NUAK1, JMY, NEDD4, TMEM135, LRRC8C, ZHX3, PTH1R, TBC1D10A, COL9A1, PPIB, SERTAD4, TRIB3,
ZNF260, KCNH2, RFC1, TSC22D1, LZTS3, BFSP2, KDM1B, BRWD3, RHBG, DCLK1, NUSAP1, MAG, TMEM169, PHYH, LIN54, MTREX, CYBRD1, COL4A1, AFF3, POFUT2, IFT172, POGK, BMF, FGL2, BRME1,
CRIP1, SEMA6C, SOS1, FOXJ2, MAP3K3, HOXB6, P3H1, TTL, MAP4K4, IFITM10, TP53I13, BNIP1, ROBO1, RAB6A, COL9A3, CERS1, ZBTB7C, IKBIP, TENT2, COL9A2, CD22, RASL11B, ZBTB8B, RPP30, VPS16,
APH1B, STXBP1, MDGA1, KCNMA1, FGFR2, R3HDM2, MELTF, PUM1, KMT2C, FBXO10, EPRS1, SUPT3H, ANKRD13A, TMX2, ATL1, HMCN1, HCN2, SSPN, ASH1L, SMC3, ZCCHC8, SEC31A, PRKD3, MTMR2, RNF144A,
ARFGAP3, FAM171B, CCDC186, AMOTL2, PHF20, SLC35A2, UCMA, SERPINH1, BCL2L11, RCBTB2, ZNRF3, NLGN2, PLOD2, FAM184A, NID2, METTL4, WDR62, GAS2L3, ERC1, PRDM6, RFLNA, RAD23B, TOR1AIP2, MYH7B, PCYT1A,
ISL2, FAM186A, CCDC47, IGSF1, SAR1A, TUBD1, ELF2, GJD3, DNM3, P4HA2, ZBTB37, CEP76, FZD8, KLF5, FASTK, DMXL1, SYNE1, COL4A2, WDR48, SLC31A1, ZNF608, CLOCK, CDK5RAP2, MGA, MKNK1,
ITGA9, FAM20B, TET1, RNF168, ARHGAP31, EDIL3, COPG1, PHF3, ELOVL4, NUPR1, NIPBL, MTRFR, SCAF11, TAB2, TUT4, KDM3B, SIPA1, PRKRA, ARSI, RRBP1, TXNDC12, TAPT1, RBPJL, CLEC3A, MERTK,
BRD10, P4HB, FRY, MBNL2, SEC16A, TOP3A, TAPBP, GFPT2, ARF4, MGARP, ELP4, AK3, GARRE1, MLLT3, MASTL, ELOVL5, TJP1, CAPN6, STXBP5, ALG13, RXFP3, WASHC2C, COPA, BMPR2, PPP1R9A,
GBF1, PHACTR1, UBR7, AGFG2, PPP1R37, TRIP12, HAPLN1, TMEM167B, ZMYM4, CACHD1, DGCR8, PGAP1, APOLD1, CYP39A1, LGALSL, YAP1, S100B, ACO1, GPR107, SNAP23, TADA2B, DYNC1I1, STARD4, IFT56, CPA2,
SIX4, CDV3, CEMIP2, PIEZO2, HECTD4, RGS7BP, IL17RD, ADAMTS12, GRAMD2B, COPZ2, XBP1, QSER1, TRIQK, SLC36A4, LRP12, SLC2A1, KLF2, CDKL1, CASC3, C11orf58, RAB28, PPP6R1, RREB1, KDELR3, CLINT1,
IL1RAPL1, SLC39A14, MAML2, RNF24, FGFRL1, STARD8, LRP5, XRCC2, PAPSS2, AKAP6, LSP1, GGH, MBOAT2, TRO, CGGBP1, SLC41A1, ARFGAP1, FRZB, TAMALIN, TMEM214, NPAS3, ATF4, SEC23A, COL27A1, CCNB3,
DACT1, TPMT, CCDC157, LMBRD2, PCDH18, NUMBL, CTNNAL1, TWSG1, MIA3, ADGRL3, MTCL2, PHF12, TENT5A, ABTB2, EGFL7, ARID1B, SYCE2, GMEB1, BTG3, CNOT6, FERMT2, DENND2A, TNS3, SRPRA, TRPM5,
DENND5B, IGF2, OSBP, MATN3, LIX1L, SLC13A4, TMEM200B, SEC22A, CNN3, SHISA2, ZC3H14, COL8A1, PRKACB, SEMA4G, FMNL2, NCOA2, PTBP3, RHPN2, CDC5L, USP37, ZNF25, FGFR3, ABCD1, TMEM263, SORBS2,
SAMD4B, FKBP10, VIRMA, LRIG1, MIOS, CLASP2, ERP44, FAM221A, KIAA0040, PPP1R36, H1-0, CLSTN1, CEP41, IRS1, FBXO44, PDS5B, PLSCR4, PDGFRB, SFR1, TMEM67, PPIC, POLD2, VLDLR, TUB, UBTD2,
NPTXR, PIANP, KLHDC3, CSDC2, SMC6, DVL2, TASOR2, INSIG1, MECP2, SLC39A7, DCP2, CFAP68, PRPS1, P4HA1, PLOD1, HAUS8, NMUR1, SPICE1, HIGD1A, CTNNB1, SUCO, HOXB8, GIT2, RGS8, FNDC3B,
FOXC1, HLA-DMB, FSD1L, MPZL1, SOX9, CKAP5, ZNF689, MYH10, FBN2, PPWD1, SOHLH2, COL11A2, MRTFB, TRAM1, LLGL1, ELOA, RUSC1, MEST, ATP8B1, APPBP2, PLAGL1, REEP3, LTBP4, PLEKHG2, CXCL12,
FBXO21, KCNA6, TMEM209, MMD2, IGLON5, SQLE, NOD1, BPTF, COL25A1, SNX21, GPC2, SLC43A3, PLEKHF2, RGP1, SLBP, BLZF1, FMO1, NKX3-2, CALU, EPS15, CPNE8, RGCC, EXOSC10, QKI, SLC30A7,
WIPF1, SMARCAL1, IRF9, RAB11FIP3, NCOA6, ZNF385B, HDLBP, STMP1, CACNG7, DCN, LRFN1, PIGC, PXDC1, SKA2, PPP1R3B, ADAMTS17, MPPED2, ZNF292, FBXO7, PMP22, GGA2, GUCY1B1, SCRG1, TMPO, DACT3,
PYCR1, ATAD2, AMMECR1, SNAI2, CYB5D2, ZNF654, NCKAP1, CEBPG, ETS1, PAPSS1, RECK, HOXB3, FBXL16, PACSIN2, NR2C2, NAMPT, SERF1B, ALDOC, INTU, PDIA5, CDK17, FOXD2, CCDC42, COL11A1, CEP57L1,
SIPA1L1, FBLN5, APBB2, PPP6R3, ACSL3, DAB2, MIA, C3orf70, BACH2, CNOT2, SRR, COG6, CHD6, OLFM3, XYLT1, ARHGAP32, SORBS1, HMGCR, FZD9, MMP17, GRAMD2A, UNK, MAST2, TMED10, BBX,
ENPP2, KLK8, ZNF454, LYSMD3, GK5, PRXL2C, PKDCC, TMEM117, R3HDM1, KIF5C, WDR31, VKORC1, MORF4L1, UBXN2A, JDP2, COMP, TOM1L2, TUBB2A, SRPX, PDLIM4, RUNX1, TEAD1, ITGA10, KDM2A, GSK3B,
HSF2, RCOR2, XPO1, TET3, PRSS16, PHOSPHO1, NR2C1, FAM168A, REPS2, FOXO4, TSPAN15, GOLPH3, BEND6, PGRMC2, KLHL15, CDYL, RAD21, NUDCD1, UBQLN1, CNOT6L, ALDH5A1, SH3PXD2B, MDFI, USP48, RINT1,
PLSCR2, COXFA4L2, P3H4, HTATSF1, LCK, SCARB2, GFRA3, SACK1G, RYK, RAP1GAP, SOBP, CIBAR1, PELI1, SESN1, HR, CACNA1G, CTDSPL, UBR5, CAMK2N1, ULBP1, HOXA10, MFAP3, DHRS3, RCE1, HELB,
EHBP1L1, OSBPL8, MED13, ARMC8, SEPTIN5, FBXL2, ZNF638, PAX1, ARCN1, KDM5C, DAAM1, REV3L, LIMD2, CDO1, ADCY5, MMAB, NCAPH2, FOXG1, SEC24D, ANAPC1, KAT7, CCDC120, YWHAQ, LMAN1, FADS1,
SRF, AGO2, MRGPRD, SNX22, SLC35F5, PRDM10, BLTP1, CNPY3, CCR5AS, HSPG2, COL16A1, ZNF516, TMCO1, RIMKLB, NTNG2, LMAN2L, EGLN3, FBLN7, SYMPK, ANXA11, CLDN9, ARHGEF37, CDKN1C, GPC6, THBS3,
ARHGEF25, LTV1, RAD51C, YIPF5, SOX6, ME1, KIAA1549, MAP4K5, SNORC, NT5C3B, VPS37B, TMED2, CSPG4, BNIP3L, APCDD1, COX4I2, FBN1, GTF2IRD1, NHSL1, IFT20, ZFPM2, PPP1R1B, LMF1, HOXB2, TCF7L1,
SSR2, CRYL1, C1orf21, PLCD1, TMEM47, SEC63, NREP, GRN, PRAF2, PAK3, MID2, GAS1, FRAS1, WNK2, SCIN, NOL4L, PPM1E, PLXNA4, MAGED1, LPAR4, MARF1, NPR3, COL8A2, ADAMTSL1, TMEM50B,
DCAF1, RNASE12, TPCN1, RMND5A, LYSMD4, CCDC8, SERPIND1, SLC43A1, GATA4, FADS2, FAM161B, PDXDC1, BGN, SP4, ARHGAP33, NUP37, HOXB9, PCDHA6, KDM4B, TMEM131, KDM6A, ZNF521, RAB11FIP4, LUM, POSTN,
HYCC1, FEM1C, CAMTA1, NEMP2, ABCA5, PDPN, SPTY2D1, ACTR3B, FBXO42, ZNF367, ZRANB2, CHST11, CD200, B4GALT3, ANKFY1, C1QTNF3, FBXO45, APBA1, SCFD1, TSC1, TCTA, ZBTB25, NDRG2, STARD13, UNC13A,
TMEM129, SUPT6H, PKD1, ALKBH5, ATP7B, FAM180A, SORT1, HCK, LNPEP, OSGIN2, ITSN1, ZNF609, EPHB3, GRB10, RNF113A, COLGALT2, CABLES1, ERN1, PRCP, ETS2, BTBD3, NOG, CCDC6, MICAL1, SLC7A3,
MYCL, ZZZ3, NEDD9, RCOR3, FLVCR2, GXYLT2, ACAN, MAPK1, BMP6, PRRG3, SEMA4F, BOC, SOWAHC, IL17D, RFLNB, ERLEC1, RNF25, ASXL1, PACS2, CEP85L, LRP4, EXTL1, NEO1, MGAT4A, EIF5A2,
MYOCD, CHADL, SMCR8, CEP72, SYNPO, RBSN, ZNF354C, CAVIN3, NPAT, SNPH, SETD5, SLC39A8, PAQR6, SPARC, MATN4, RDX, SLC38A3, GCK, ZNF217, ATP10A, MLLT10, COL2A1, TRIO, PTPRS, BCL9,
BRD4, SOX8, TNS2, LRP6, KCNS1, SPIN4, SH3GL1, CCDC126, WASHC4, UBE2G1, KMT2A, HOXB7, NSG2, ST3GAL6, DHCR7, STT3A, CD47, HCFC1, SEC13, SSR3, CERCAM, SCAPER, CAND2, CCDC117, ING4,
PSIP1, TFG, CNMD, NSUN6, SMOC2, EFCAB3, FLI1, MYO9A, SETD2, SURF4, CCDC134, UTP11, CDKL5, CAND1, PCDH8, PCDH19, EFNB1, FKBP9, SLC13A2, SMG1, TGFB2, CLCN5, GPX7, SMAD2, CRTAP,
MATCAP2, TRAM2, SEC22B, TMEM119, UBR4, RYBP, BCL11B, KIAA2012, TCF24, PRDM2, FBXO36, ORMDL3, SPDEF, MEF2B, DECR2, BAP1, GORAB, ASRGL1, CD82, MSI2, LAPTM5, TMEM41B, FGFR1, EIF2AK3, SEPTIN8,
TP53BP2, ZNF280B, ARHGEF26, LRRCC1, TBL2, PTCH1, KBTBD7, PHF1, LPAR1, SHISA9, MOXD1, TRIM33, FOXA3, BCR, GOSR1, CD24, TM7SF3, TMEM39A, WHAMM, ERBB2, ARL6IP6, FAT4, UBE2E3, MATN1, ZFP91,
SUSD5, ANKRD45, DAAM2, MYORG, AKAP13, OSBPL6, NOTCH2, REEP5, ABCD3, PCF11, HSPA2, IDUA, TCF20, PRKG2, CLCC1, SLC35B2, CREB3L2, CCDC159, CYP2R1, RASGRF2, RNF228, TAF3, PDGFRL, EPB41L2, SHB,
CASP8AP2, VASH2, MEGF9, TBC1D8B, NFIC, GPBP1, U2SURP, ANKHD1, PDZRN4, FZD2, FXYD6, CYTH3, SYNE4, RCN3, MSMP, RTL3, MAPK7, CDKN2D, CCDC93, TCEAL9, NRM, LINGO1, NYNRIN, NUP88, MAN1B1,
TMED3, BSG, SMC4, SEC61A2, RBBP6, FAM114A1

Decreased expression (752):
SHC2, GATA2, TMEM132A, GATM, CD28, PRG4, PTPRJ, PIP4P2, SLC29A1, SARM1, ABCC4, ARAP2, PLAT, MINK1, NCSTN, ZRSR2, RAP2B, CALHM2, APBB3, RPS27L, RPL35, ARPC5L, POLM, CTTN, SLC4A11,
EEF1A1, PDHA1, SH3BGRL3, ATP1B3, DTNBP1, EPHX1, SLC52A2, GNPDA1, FN1, C19orf53, DGAT2L6, WDR12, CTPS1, PIP4K2A, KAZALD1, GNE, AGGF1, BAG2, PLEK2, NOTUM, ANKRD13C, AOX1, CBR3, OLA1, ZFP36L2,
SARDH, DCUN1D5, NRN1, MDH2, VAV2, ABCA1, AMPD2, ADGRG2, DHPS, GNPNAT1, CTXND1, RFK, ARMC10, SDC1, FBXL6, AP5Z1, PEX11A, ERCC4, TACC1, ZNF7, CBS, IL13RA1, APRT, FOXL1, EMILIN2,
PLEKHA6, USP20, BIN1, FHOD1, SERGEF, HNF1B, WDR36, CDKL2, BMAL2, USP15, ELMO2, TMEM70, IL7, CTSH, CDK18, SAV1, SCP2, SOX13, HDAC10, SRP9, BTBD19, LIPE, ENTR1, RBM38, HAGH,
CC2D2B, GMFB, MACIR, CTH, EIF4G3, MAP3K13, P2RY2, CCT8, ZNF697, MCTS1, ZDHHC23, EGR1, SLC19A2, PRPS2, MUC5AC, JAK3, HM13, BPNT1, COX4I1, CACYBP, SLC27A3, CHIC1, CUEDC1, ANO8, TRIM11,
ITIH2, SLC25A5, DES, EREG, BAG3, ABCB1, MRPL33, DNAJB12, CLCF1, VEGFD, FRA10AC1, WDR77, NKRF, RET, OSGIN1, PSMD6, CTNND2, MREG, SDK1, POMGNT1, CRISPLD1, ADAM8, CYB5A, ZNF23, SEMA7A,
TBCD, SLC1A5, CDKN1A, SLITRK6, RCAN1, PTPN3, PPP2R1B, ANGPTL2, IRF3, S100A6, MTFMT, AEBP2, CARS1, KRT15, TICAM1, CRISP2, EPHA2, NCS1, IKBKE, BID, TCP1, C6orf136, LYPLA2, TBC1D2, NFAM1,
RPL22L1, CCND2, MDM2, N4BP1, SAMD9L, CTXN1, ATG9B, NFKBIZ, PLIN4, CENPV, LEPR, TINAGL1, AP1AR, SERTAD1, SV2C, TMA16, AP1S2, GLRX2, SCRN2, TMEM150A, SFT2D1, DLX1, POMK, FTL, MOB3B,
PLAUR, PGLS, BRD7, NLN, RNPEP, RGS2, CD1D, CCDC12, CAPG, DNAJA2, TRAF3IP2, H2AJ, CLIC1, CORO1C, SRGAP3, POLE4, CHST1, DDIT4L, TFB2M, CUX1, FBXO25, PLCB4, CDC34, MYOT, BLOC1S6,
MGST2, NSMAF, SYNGR2, ZNF22, CKB, EEF2, RNASE4, MAST4, RWDD2B, SYT17, NUDT21, TACC2, C19orf33, OSTM1, PPCS, PPP1R14C, ORAI2, MRPL34, TWF2, NXN, SMIM12, SDF2L1, RPL6, TUBB4B, ATOSA,
NEMF, GLIPR1, UNC5B, CCN5, ABI3BP, JPH3, UQCRC1, ZNF365, SLC25A4, FTH1, BLOC1S2, PPTC7, ARPC1A, JUNB, TP63, TSPO, NABP1, NUDT14, SUGP1, GLUD1, TMEM266, TARS2, RRP15, ATP5MF, ASPSCR1,
TGM5, RABGGTA, SMAD9, PLPBP, CSK, ARHGDIB, RFX5, GOLT1A, DAGLA, C6orf118, LRAT, MON1B, ALPL, TIMM13, TRIM8, TST, CD55, C12orf57, LIMK2, IARS2, MRPS14, ELOVL7, HMGA2, PARP3, RTN4,
INHBB, SEC14L5, LYPLA1, BDKRB1, BIN3, DDX54, C7orf25, PSMD11, PIK3IP1, NRAS, SHC1, RPL8, CAVIN4, PRORP, OMP, LRRC28, CDK2AP2, KLHDC8A, HOXA11, HOMER3, PCDHB15, SLC33A1, FGF2, CEP15, TOMM20,
S100A13, SRD5A3, PRRX2, MPC1L, NEK5, MYL1, CPT2, CITED2, ABHD11, GGTA1, FAM53A, IMP3, OSBPL3, NPTN, PTK7, ITGB7, NME4, TM2D2, ATAD1, BECN1, NUBP1, GTSE1, VAMP5, TAFA5, GSS,
RIN1, KCNN3, PKHD1, AGPAT5, PHYHD1, LIME1, FCAMR, USP4, SLC7A8, RASL11A, TARBP1, TIMP1, LZIC, DLG5, POLR2L, SOCS6, GALNT2, KCNK5, RFX4, NDUFA1, RNF123, KATNB1, GAN, RXRA, MRPS34,
PARVB, RBM45, RAPGEF5, SGSM2, LMNA, NDUFB1, TMEM179, VDR, LYN, IRAK1, WDR6, SPIRE2, TMEM41A, GRIK2, CCDC124, ARL2BP, GPX1, TSPAN4, ARPC1B, VAX2, CPT1C, NDUFS1, PITPNA, HPRT1, PRDX1,
CYB5B, S100A10, GTF3A, RGS17, FRRS1, SMIM15, ARRB1, CD33, ALDH4A1, AP3M2, IGSF9B, TOMM22, HSPBP1, TAF1C, NUDT12, PNPO, ZFAND1, TUBA8, GOT2, HGF, GSDME, SGSM1, KCNJ15, THYN1, HRAS,
CASP6, AURKAIP1, EOGT, COBLL1, PTPRE, ABCG2, MCF2L, RPS9, CRY2, PHLDA3, TOB1, VPS36, SH3BGRL2, NAB1, APEH, NDUFB7, RNASEH2A, SNAPC4, NPM1, ITPRIPL1, MZF1, RAD1, DENND1C, ETV4, PIK3R3,
RHOU, ACAD9, RIPK3, AEN, BTBD17, XPC, MAP2K4, EIF3F, NAV1, MICOS10, SAMHD1, TMEM51, MDM4, TOP1MT, AP1S1, PLCD4, RPL36A, KLRG2, KCTD4, RPL3, EXOC4, RRAGB, UCN, CDA, BORCS8,
CALHM6, OPRK1, STRA6, PWP2, DCPH1, P2RX6, SPP1, CMTM3, MAK16, MARS2, PRMT2IP, COMMD4, CRMP1, CDSN, CEBPB, SEC24C, ANKH, CCDC3, RCHY1, LTBP3, COQ3, PXYLP1, SSBP4, TAF5L, CD44,
GNA15, GCLC, ID2, EVA1C, SASH1, ABCE1, KCNAB1, DLAT, EPDR1, CDIP1, TP53, REXO2, DUSP2, GPR20, NIPAL1, MTG2, CD300LB, NUDT8, ARPIN, ZNRF2, REM1, MAOB, PARL, RPRM, PRR13,
MAP2K3, MTX2, PRDX2, HPS1, SFRP4, KRT19, PSMA4, MFSD6, RB1, BAIAP2, SULF2, ADISSP, SH2B2, RETN, MGP, SLC35A1, RBP1, TMEM147, IGLL1, GSN, FOXC2, PTPN7, TALDO1, PIGQ, TMEM14A,
TG, NOP9, DPY19L3, LSM3, CHD9, PUS1, ECM1, ENDOD1, METTL21A, UBE2Q2, FGFR1OP2, PHC2, FAM149A, RAB5IF, CD151, NDNF, ZMIZ2, CHRM3, RAI14, HTR1B, ITGB8, SLC5A7, LMO4, ATP5MC3, PCDHGC5,
HDAC6, SEPTIN10, DDIAS, TREX1, IL6R, SUCLG2, TANGO2, CEP85, ORMDL2, AAAS, CX3CL1, RNF169, GALNT13, DYRK3, ACY3, DCXR, AK1, NPEPL1, SLC23A2, MGMT, CPPED1, UBE2I, SLC66A3, WDR81, SLC37A2,
DENR, JAG2, HMOX1, IKBKB, SMAD7, PSKH1, MKS1, COXFA4, SLC30A4, NMNAT2, HGH1, NKX3-1, SLC25A42, KLHDC4, OLFML2B, DUSP5, CHFR, MRI1, COL10A1, DYNC1LI1, LHFPL2, MYEF2, CCNG1, NR2F6, PRR14,
PUM3, COMTD1, NR1H4, TNFRSF12A, MYB, ACAD8, SLC6A19, TMEM63B, DACT2, SEMA4B, DCTD, PSEN2, TRAPPC5, EMP3, TGFBRAP1, FAM20C, BARX2, MRPS23, CCT2, TACR1, TNFRSF10B, RBP4, GPR142, FAM110A, ERCC5,
PINLYP, TTC39B, ISL1, GTPBP3, XKR8, EI24, MSRA, EXPH5, RNF145, SSBP1, OMA1, RAB36, GGACT, DPH2, NT5C, RPLP1, C8orf48, PSCA, PGD, EPN3, SLC12A7, GLRX3, QARS1, CD14, INF2,
AFM, KXD1, TMX3, SLC25A26, NTRK3, DZIP1, CKAP2, ARL4C, CCDC9B, CCT4, MYO16, CCND1, TMEM208, RIDA, CD109, CAPN1, MUSTN1, ERICH1, RWDD4, USP38, TNFRSF13B, CROT, IRAK4, TOR4A, TRIR,
VWA8, MLH3, SH3GLB2, LAS1L, PSMA7, CCDC91, EEF1B2, ADSS2, CD276, SQOR, PPCDC, ESRRA, GJB5, LGALS3, RPLP2, EGR3, MASP1, HSPBAP1, ZDHHC4, GOT1, ADCK5, TIGIT, BBC3, FBXW9, FKBP8,
GFOD2, ECHDC2, ADCYAP1, TMEM43, CHCHD4, IL15RA, FARSA, DTX1, BMAL1, AGT, ZWINT, DUSP15, VASN, PDE10A, ATP8B4, IRF5, FSAF1, ISYNA1, PFKFB2, SLC38A7, ITGA3, DLX2, POLK, TVP23A, ADAM9,
CDK9, GAS6

Gene list: GSE165647_2_v_3_cry2_mouse
sample cry2 high density âx80x93 biological replicate mefs /variation stable overexpression c myc wt 500 cells/well mouse embryonic fibroblasts vs sample cry2 s510l low density âx80x93 biological replicate mefs /variation stable overexpression c myc 150 cells/well mouse embryonic fibroblasts (RummaGEO, )
Study: GSE165647
Link: https://rummageo.com/term-search?q=GSE165647
